Set: BRD-K11671649_5-amino-1-ethyl-3-(naphthalen-1-ylmethyl)-1H-pyrazole-4-carbonitrile CAL-NCGC-061_HA1E_24.0_h_10.0_um
Species: Homo sapiens
Database: Harmonizome dataset LINCS L1000 CMAP Signatures of Differentially Expressed Genes for Small Molecules
Set type: small molecule perturbation
Association: gene-small molecule associations by differential expression of gene following small molecule perturbation
Measurement: gene expression by L1000 assay

Increased expression (32):
- 1060P11.3
- ARPP19 (cAMP regulated phosphoprotein 19)
- ATP2B1 (ATPase plasma membrane Ca2+ transporting 1)
- COCH (cochlin)
- CYP1B1 (cytochrome P450 family 1 subfamily B member 1)
- DACH1 (dachshund family transcription factor 1)
- DDX3Y (DEAD-box helicase 3 Y-linked)
- DSG2 (desmoglein 2)
- EFNB2 (ephrin B2)
- EIF1AY (eukaryotic translation initiation factor 1A Y-linked)
- FXYD3 (FXYD domain containing ion transport regulator 3)
- GATA2 (GATA binding protein 2)
- GPX2 (glutathione peroxidase 2)
- INPP5A (inositol polyphosphate-5-phosphatase A)
- KLF5 (KLF transcription factor 5)
- LGR5 (leucine rich repeat containing G protein-coupled receptor 5)
- NDRG1 (N-myc downstream regulated 1)
- OLFM4 (olfactomedin 4)
- PDGFC (platelet derived growth factor C)
- PRDX2 (peroxiredoxin 2)
- PRKCB (protein kinase C beta)
- RBKS (ribokinase)
- RPS4Y1 (ribosomal protein S4 Y-linked 1)
- SFN (stratifin)
- SLC7A11 (solute carrier family 7 member 11)
- STK26 (serine/threonine kinase 26)
- TFPI (tissue factor pathway inhibitor)
- TNC (tenascin C)
- TPSB2 (tryptase beta 2)
- TSPAN8 (tetraspanin 8)
- UBR7 (ubiquitin protein ligase E3 component n-recognin 7)
- USP7 (ubiquitin specific peptidase 7)

Decreased expression (28):
ALCAM, ARL4C, ASCL1, BCL6, CD59, CDC42, CDKN2A, CLIC3, CNPY3, EFHD1, EMP1, FABP5, FKBP5, GJA1, H2BC5, KLK10, KRT7, LDHB, LMO3, MYOF, NIBAN1, PEA15, PSPH, RGCC, SH3TC1,
TNS1, TUBB2A, XIST
